Organism: Homo sapiens
Source: Enrichr library LINCS L1000 Chem Pert
Set type: genes differentially expressed after treatment with a drug or compound
Resource: https://clue.io/

Up-regulated or higher (28):
ACTL7A, AMDHD2, ARMH3, ATP2A3, BIRC3, BMP7, BTBD7, CACNB1, CACYBP, CBX8, FBXW4, FOXM1, GOLGB1, GYPA, HCK, HTR3A, ITGA4, KLC2, NPM1, NRG1, PPP1R17, PWP1, REG1CP, SPR, TLCD3A,
ZNF821, ZNF83, ZNF862

Down-regulated or lower (43):
COL4A3, KNG1, CCND2, SLC35A1, DYNLT3, SNHG20, DNAH3, ITGA5, AP1M2, COMMD4, H2BC4, SGF29, ZZEF1, CXCR5, CENPN, KAT8, GPAA1, APBB2, ZSCAN16, ATP5MG, TES, EYA2, ZSCAN12, ZZZ3, SPICE1,
CD44, ANK1, FAM89B, GORASP2, DKC1, BCL7C, ZYX, DPY19L2P2, PMVK, HNF4A, AKAP13, ELOC, EID1, P4HA2, RAP2A, LINC01565, DNAI2, WASHC3

Gene list: CPC009 MCF7 6H-BRD-A42737819-10.0
